Organism: Mus musculus
Source: Enrichr library Gene Perturbations from GEO
Set type: genes differentially expressed after knockdown, knockout, mutation or overexpression of the named gene
Resource: http://www.ncbi.nlm.nih.gov/geo/

Up-regulated or higher (337):
Dnaaf10, Hsd11b1, Slc25a20, Fmo1, Rnaset2a, Pgam1, Ces1g, Ech1, Anxa8, Rnf10, Ca14, Gpr12, Skp1, Tmem38b, Cyp2c50, Aldob, Hmgn1, Tymp, Rps2, Phb2, Hibadh, Cyp2c38, Plk3, Gsta3, Grcc10,
Ccl9, Pcsk6, Nomo1, Hadh, Cyb5b, Igfbp1, Amy1, Rab5if, Prdx6, Hprt1, Cyp1a2, Lcat, Slc25a15, Gcdh, Chpt1, Dmgdh, Hspe1, Aqp9, Suclg1, Mgst3, Tdo2, Rragc, Pcyox1, Furin, Inpp4a,
Cyp2c29, Pcid2, Cyp2d26, Pipox, Akr7a5, Ywhag, Gclc, Mcfd2, Bhmt2, Ece1, Cyp2a12, Pgk1, Aldh7a1, Nipsnap1, Scp2, Aplp2, Sod1, Gsta2, Hadhb, Hpcal1, Serpina3m, Otc, Ndufv1, Aco2, Snx3,
Aopep, Cyp2a5, H19, Hebp1, Cnn3, Mpc2, Bsg, Hmgcs2, Hspd1, Dclre1a, Creg1, Ndufs2, Gabarapl1, Cyp4a32, Dnaja3, Gsta4, Gamt, Sdhd, Pcbd1, F2, Sprr2j-ps, Cox7b, Gapdh, Sprr2i, Hsd17b11,
Cyb5r3, Raet1a, Aldh3a2, Gstk1, Zwint, Aldh1a7, Stard10, Pklr, Sun2, Pdha1, Uox, St6gal1, Il27ra, Aox1, Ndufb5, Cyp26a1, Txnrd3, Smoc1, Ces1d, Prdx3, Hspa9, Inmt, Hba-a2, Sar1b, Pcdha12,
Man2a1, Mdh2, Mt2, Slc16a7, Rarres2, Hbb-b1, Eci1, Tst, Scd1, Med27, Hao2, B2m, Pnkd, Alas1, Exosc7, Ybx1, Gstm1, Ndufs3, Fmo5, Entpd5, Timm13, H3f3b, Gldc, Skic8, Snrpb,
Med22, Reep6, Fmo3, Cyp2b10, Nr1i3, Eno1b, Mrpl30, Fth1, Mylk, Cyp2b9, Atox1, Cul4a, Prdx6b, Herpud1, Cisd1, Cyc1, Hmgcl, BC004004, Hsd17b4, Cd1d2, Ftl1-ps2, Fah, Ca3, Etfa, Txn2,
Ctsb, Ugp2, Uqcrc1, Uqcrb, Sft2d1, Slc35d1, Epn1, Alad, St3gal5, Ephx1, Slc2a2, Mt1, Actg1, Gnmt, Adh5, Cyp2d12, Cyb5a, Sprr1b, Atp5f1a, Abcc3, Bckdhb, Atp6v0c, Atp5po, Rbp4, Apoe,
Sult2a2, Dmpk, Bkgd, Tcn2, Tpmt, Aass, Hbb-b2, Bri3, Lgals1, Ehhadh, Lbp, Galk1, Chchd10, Apoa2, Echs1, Ephx2, Nudt19, Apoc4, Acadm, Psma6, Cstb, Gstt2, Wfdc2, Suclg2, Dnpep, Cyp2c39,
Slc38a4, Cyp2e1, Atp5c1-ps, Fbp1, Rab9, Pcp4l1, Retreg1, Cdo1, Gm10221, Ndufa7, Uqcrq, Tlcd4, Higd2a, Tmem205, Rdh7, Ghr, Sfxn1, Slc37a4, Ctsl, Uqcr11, Tmem14c, Cox6a1, Ndufa9, Agt, Alb,
Gsto1, Ift88, Arg1, Acaa1b, Rnf141, Zfp36, Ugt1a10, Etfdh, Fbxo21, Gstm2, Pxmp2, Cyp4a14, Sdhc, Hsd17b10, Ei24, Hint1, Bhmt, Enpp2, Llgl2, Sgta, Ndufb9, Park7, App, Acsl1, Lpl, Oat,
Ndufa2, Ugdh, Oaz1-ps, Cyp3a16, Ak4, Adk, MARC2, Gstt1, Atp5f1c, Cryz, Rdh16, Akr1a1, Apoh, Acox1, Ssr3, Pla2g12a, Esd, Cyp3a25, Serpina6, Acaa2, Cyp3a11, Serpina1b, Naxe, Pon1, Eif4a2,
Sdhb, Ptms, Slc27a5, Rae1, Ndufs5, Cd1d1, Ormdl3, Cps1, Apoc1, Ddt, Pgm2, Nnt, Cmbl, Gpam, Aldh1a1, Idh2, Ptp4a1, F5, Tradd, Rgs16, Cyp2b13, Ak3, Hba-a1, Rpl36, Ethe1,
Ahcy, Gatd3a, Stbd1, Sardh, Cyp4a10, Gstm3, Slc25a10, Gm44502, Prdx1, G6pc1

Down-regulated or lower (263):
Aadac, Abcd3, Acly, Adh1, Adipor2, Ahsg, Akr1c6, Alas2, Ambp, Ang, Apcs, Apoa1, Apoa4, Apoa5, Apob, Apof, Apom, Arf1, Arl5a, Arpc2, Tat, Atf5, Atp6v1g1, AW112010, C1qa,
C1qc, C1ra, C3, C4a, C4bp, C8g, C9, Calm1, Cd5l, Cd74, Cebpa, Cela1, Ces1c, Ces3a, Cfh, Cfhr4, Cfi, Clec4f, Clu, Cog6, Comt, Cp, Cpt1a, Csad, Ctnnb1,
Ctsd, Ctss, Cyp2c67, Cyp2c70, Cyp2f2, Cyp4a12b, Cyp7b1, Dbi, Dct, Dnaja1, Dpp7, Dstn, Eef2, Egfr, Elovl2, Elovl5, Eng, F10, F12, F9, Fabp1, Fabp2, Fabp5, Fads1, Fasn,
Fdps, Fdx1, Fgb, Fgg, Foxq1, Gas6, Gjb1, Gjb2, Glmp, Gm10845, Gm15772, Gng5, Gorasp2, Gstp1, Gstz1, H1f0, H2-Aa, H2-D1, H2-K1, H2-K2, H2-L, H2-Q2, H2-Q7, H2-Q8, H2-T22,
H6pd, Hamp, Hc, Hes6, Hgs, Hif1a, Hk1, Hmgcs1, Hpx, Hsd17b12, Hsd17b2, Hsd3b5, Hsp90b1, Hspa5, Hspa8, Dap, Id2, Idi1, Ifi27, Ifi47, Ifitm3, Igf1, Igfals, Igfbp2, Igkc,
Igkj1, Igtp, Iigp1, Inhca, Irgm2, Itih1, Itih2, Itih3, Itih4, Keg1, Kng1, Krt18, Krt8, Kyat3, Lcn2, Ldha, Lifr, Lipc, LOC100048884, LOC100504882, Lrg1, Lrp1, Lsr, Lss, Ltbr,
Ly6a, Ly6e, Manf, Mbl1, Mbl2, Morf4l2, Mpeg1, Msrb1, Mug1, Mug2, Mug3-ps, Mup3, Mup4, Mup5, Mup7, Myh9, Nat8f1, Ndfip1, Ndrg2, Nherf1, Npc2, Nrp1, Orm1, Orm2, P2rx4,
Pcyt2, Pdia3, Phlda1, Pigr, Plbd1, Plg, Plin2, Pltp, Ppib, Prdx4, Proc, Prtn3, Psd, Psmb10, Psmb8, Psmb9, Pter, Ptma, Pzp2, Rab5c, Rdh11, Rela, Rgn, Rnase4, Rpl22l1,
Rpl3, Rpl34, Rpl37, Rpl37a, Rpl41, Rpl7, Rpl8, Rplp0, Rps15a, Rps24, Rps27a, Rps27rt, Rps6, Rrbp1, Saa2, Sc5d, Scarb1, Selenof, Serp1, Serpina10, Serpina12, Serpina1a, Serpina1c, Serpina1e, Serpina3c,
Serpina3g, Serpina3k, Serpinc1, Serpinf2, Serping1, Spp1, Sh3bgrl, Sigmar1, Slc10a1, Slc22a1, Slc22a28, Slc22a30, Mup1, Slc39a7, Slpi, Socs2, Sqle, Srebf1, Srpra, Me1, Tff3, Tfr2, Tgtp1, Tmed7, Tmem176a,
Tmsb4x, Tpt1, Tram1, Trp53inp2, Tspan4, Tspo, Tuba1b, Tuba1c, Ubb, Ugt2b5, Vtn, Wfdc21, Xbp1

Gene list: Pou1f1 Snell mutant PIT1-dw mouse GSE3129 sample 1729
Study: GSE3129
